# A549 RESVERATROL 1ΜM 24H

Organism: Homo sapiens
Source: Enrichr library Sciplex Drug Perturbation Signatures 2025
Set type: genes differentially expressed after treatment with a drug or compound
Resource: https://jaspar.elixir.no/

Up-regulated or higher (500):
ABL2, ACTN4, ACVR1, ADGRL2, AHCTF1, AKR1A1, AKR1B10, AKR1C2, AKR1C3, ALDH3A1, ALDH3A2, ALDH3B1, ANKRD11, ANP32A, AP1S3, AP3M1, APMAP, ARHGAP21, ARHGAP35, ARHGAP5, ARHGDIA, ARPP19, ARRB1, ASPM, ATAD1,
ATAD2, ATF7IP2, ATP2A2, ATP5F1A, ATP6V0A1, ATRAID, BASP1, BAZ1A, BCAP31, BCL11B, BDP1, BRCA1, BRCA2, BRD1, BRD7, BRIP1, BSG, BTBD7, C1QBP, CA12, CACNA2D1, CALM2, CARS1, CASC3, CAV1,
CBX1, CCDC137, CCDC80, CCM2, CCPG1, CCT2, CCT3, CCT6A, CDC25B, CDC42EP4, CDC42SE2, CDCA2, CDK17, CEMIP, CEMIP2, CENPF, CENPO, CEP128, CHCHD2, CHLSN, CHORDC1, CHST11, CKAP4, CKAP5, CLASRP,
CLIP1, CLPTM1, CMC1, CMIP, CNOT4, COL4A6, COMMD10, COX5A, CRIM1, CSE1L, CSNK2A2, CST3, CTCF, CTDSP1, CYBA, DCAF1, DDB2, DDHD1, DDI2, DDX17, DDX3Y, DENND5B, DHCR24, DHX9, DIAPH2,
DIAPH3, DIPK1A, DIS3L, DKK1, DLG1, DLGAP5, DMXL1, DMXL2, DNAJC22, DNAJC5, DNASE2, DNM1L, DNMT1, DPYD, DSG2, DSPP, DYNC2I1, DYRK1B, EBF1, ECT2, EEF2, EIF2S2, EIF4A1, EIF4B, EIF4G1,
EIF4G3, ELF2, ELOF1, ELOVL5, EMC3, EMC7, EMP2, ENO1, ENOSF1, ENTPD6, EPHX1, EPRS1, EPS15, ESF1, EXOC6, FAAP20, FAF1, FAM114A1, FAM135A, FAM13A, FAM168A, FANCI, FBXL20, FBXL5, FBXO11,
FBXO17, FERMT2, FGF13, FGFR1, FLNA, FLNB, FOXJ3, FTL, FTO, FUT8, GABRE, GANAB, GAPDH, GEMIN5, GINS4, GLG1, GLIS3, GNPDA1, GPC6, GPR137, GPR39, GPX2, GRAMD1A, GSR, GTF2IRD1,
GTF3C2, GTSE1, HDAC2, HDAC4, HDAC8, HHAT, HIPK2, HJURP, HMBOX1, HNRNPH1, HSF1, HSP90AA1, HSP90B1, HSPA4, HSPA5, HSPA8, ICE1, IGSF1, IL1R1, INTS9, IPO9, ITCH, ITGA6, ITPRID2, JPT1,
KANSL1, KANSL2, KAT6A, KATNBL1, KCNK5, KDM1A, KIF18A, KIF18B, KIF2A, KIF4A, KLHDC10, KPNA2, KRI1, KRT18, KRT7, KRT8, KRT81, LAMA4, LAMP1, LAPTM4A, LARS2, LDAH, LDHA, LEMD3, LIMK2,
LIN9, LYPLA1, MAF1, MAFG, MAN2A1, MAP2K6, MAP7, MAPKAP1, MAPKAPK2, MARCHF6, MAVS, MB21D2, MBTD1, MCM3AP, MCM8, MGST1, MIER1, MKI67, MKNK2, MMS22L, MOSMO, MPP3, MPRIP, MPZL1, MRPL13,
MRPL20, MRTFB, MRTO4, MSI2, MTBP, MTFMT, MTUS1, MUSK, MYLK, MYO9A, MYRF, NAP1L4, NARS2, NBAS, NCAPD2, NCK1, NCLN, NDUFA10, NDUFB9, NDUFS4, NEIL3, NFIB, NKTR, NLK, NPRL3,
NR2C1, NRCAM, NSD2, NSRP1, NTN4, NUCB1, NUCKS1, NUDC, NUDCD3, NUFIP2, NUP153, NVL, OLA1, OS9, P2RY6, PABPC1, PAK4, PARPBP, PCBP2, PCGF5, PDE10A, PDE4B, PDE6D, PFDN5, PFN1,
PHACTR2, PHF21A, PIAS2, PIK3C2B, PIK3CB, PKM, PLEKHA6, PLEKHM2, PLIN4, PLPP1, PLPP3, PMEPA1, POLA1, POLDIP3, POLE2, POLR2L, POTEF, PPP2R1A, PRCC, PRDX1, PRKCA, PRKCI, PRKRIP1, PRRC2B, PRRC2C,
PRSS23, PSMA1, PSMD11, PTAR1, PTMS, PUM2, RAB3IP, RAB40C, RABL6, RAP1GAP, RAP1GDS1, RASAL2, RBBP7, RBFOX2, RBFOX3, RBL2, RBM10, RBM25, RCN1, REEP5, RHBDD3, RNASE3, RNF169, RNF43, RPAP3,
RPL18A, RPL19, RPL23A, RPL30, RPL35A, RPL38, RPLP0, RPLP1, RPS16, RPS19, RPS2, RPS23, RPS29, RPS3, RPS4X, RPS5, RRP7A, RSL1D1, S100A11, S100A6, SAR1A, SCARB1, SCFD2, SCLT1, SEC61A1,
SEMA3C, SET, SETD2, SH3GLB1, SH3PXD2A, SIPA1L3, SKAP2, SLA2, SLC20A2, SLC27A2, SLC31A1, SLC3A2, SLC7A11, SLC7A5, SMAD3, SMC4, SMC5, SMIM44, SMOX, SOCS4, SP4, SPART, SPATS2, SPOP, SREBF1,
SRGAP2B, SRPK2, SRRM1, SRSF4, SSRP1, ST3GAL1, ST3GAL2, ST3GAL5, STAU1, STAU2, SUPT3H, SYNRG, SYT1, TAC4, TACC3, TAF5L, TAGLN2, TASOR2, TBC1D5, TBCD, TCF7L2, TENT4B, TFCP2, TFDP2, TGFB1,
TGIF1, THADA, THOC2, THOC5, THRB, TIAL1, TIMELESS, TKT, TLK1, TMBIM6, TMCC1, TMEM131, TMPO, TMSB10, TNFRSF10A, TNPO3, TPI1, TPM3, TRA2B, TRAPPC9, TRIP11, TSC22D1, TSLIG1, TSPAN3, TSPAN4,
TUBA1C, TUFM, TXN2, U2SURP, UBA2, UBB, UBC, UBE2E1, UBE2M, UBL4A, UBR5, UBTD2, UBTF, UGP2, ULK2, USP14, USP32, USP37, USP4, USP5, UST, VKORC1L1, VPS37A, VPS72, WAPL,
WASL, WDR1, WDR20, WDR48, WDR62, WNK1, XPO4, XRCC2, XRCC4, XRCC5, YWHAE, ZFAND3, ZFP64, ZFR, ZNF146, ZNF207, ZNF248, ZNF292, ZNF592, ZNF652, ZNRF1, ZNRF3, ZRANB1, ZSWIM6, ZXDC

Down-regulated or lower (500):
AAK1, ABCC3, ABCC4, ABCC5, ABHD17B, ABHD18, ABR, ABTB3, ACACA, ACBD5, ACTN1, ACTR6, ADAM9, AGAP1, AGFG1, AK1, AKT3, ALDH1A1, AMIGO2, ANAPC5, ANAPC7, ANK3, ANKH, ANO6, ANP32B,
ANTXR1, ANXA1, ANXA4, AOPEP, AP3D1, APLP2, APP, APPL2, ARF4, ARHGAP12, ARID1B, ARID4A, ARL15, ARPC2, ASAP1, ASAP2, ATG10, ATOSA, ATRN, ATXN1, ATXN2, AUH, AUTS2, B4GALT1, BCL2L1,
BCL2L13, BICC1, BIRC6, BLTP2, BMPR1B, BRD3, BRD4, BRWD3, BTBD9, CACNA1D, CALD1, CAMK1D, CAMKMT, CAMSAP2, CAMTA1, CAPN1, CAPRIN2, CCDC92, CCSER2, CD109, CDC27, CDC73, CDK13, CDS2, CEACAM6,
CEP112, CEP89, CEP95, CFLAR, CHD1, CHD8, CLCN3, CLIC4, CLIP2, CLIP4, CMTM6, CMTM8, CNOT10, CNTNAP3B, COA1, CPEB4, CPLANE1, CPLX2, CRLS1, CTBP2, CTDSPL, CTNND1, CTSL, CUEDC1, CUX1,
CYB5B, CYP24A1, DAPK1, DCBLD2, DEK, DGKD, DGKH, DHRS3, DHX29, DLG5, DNAAF9, DNAJC10, DOCK9, DPY19L3, DST, DYNC1LI2, DYRK1A, E2F3, ECPAS, EFNA5, EFTUD2, EGFR, EHBP1, EIF2AK1, EML2,
EML4, EPB41L5, EPC1, EPC2, ERBB3, ERC2, ERRFI1, ESYT2, ETFA, ETNK1, ETV6, EVI5, EXOC6B, EZR, FAF2, FAM107B, FAM161A, FAM222B, FANCL, FBXL2, FBXO28, FCGBP, FDFT1, FEZ2, FGB,
FGD6, FGG, FHIT, FN1, FOXK1, FOXN3, FOXO3, FRS2, FYCO1, GAB2, GALNT2, GATAD2B, GBE1, GCC2, GCNT2, GDA, GIPC1, GNAI3, GNAQ, GNE, GOLGA4, GOLGB1, GOLM1, GORASP2, GPATCH8,
GPCPD1, GRAMD1B, GULP1, HADHA, HECTD4, HERC1, HERC2, HERC4, HIBCH, HIF1A, HIPK3, HMG20A, HNRNPC, HNRNPM, HOOK3, IFT43, IGF1R, IGF2BP3, IGFBP4, IREB2, ITFG1, ITGA2, ITGAV, ITGB1, ITPKC,
ITPRIPL2, KDM5B, KIAA0319, KIF16B, KIF21A, KLF5, KLHL24, KTN1, KYNU, LAMA5, LARGE1, LARS1, LASP1, LDLR, LETMD1, LGR4, LHFPL2, LIMS1, LITAF, LMNA, LMTK2, LPGAT1, LRMDA, LRRFIP1, LRRFIP2,
LRRK1, LSM14A, LTBP1, LUC7L, MACF1, MAGI3, MAP1B, MAP2K4, MAP3K5, MAP4, MBD4, MBTPS1, MCL1, MCU, MDM2, MED13, MED13L, MGST3, MISP, MKLN1, MLLT3, MPG, MTA3, MTERF4, MTREX,
MUC5AC, MYEOV, MYO1B, MYO1E, MYO5C, MYOF, NBEAL1, NBR1, NCOA1, NDFIP2, NEBL, NEDD4L, NETO2, NF2, NFAT5, NFATC3, NOL3, NOTCH3, NPM1, NR1D2, NR6A1, NRBP1, NRDC, NRG1, NRIP1,
NRP1, NSMCE2, NUMB, OGDH, OSBPL10, OTUD7B, P3H4, P4HA1, PALS1, PAPPA, PAPSS2, PAQR5, PARD3, PARD3B, PARP4, PBX1, PBX3, PCDH9, PCED1B, PCLO, PDCD11, PDE3A, PDE4D, PDE7A, PDE7B,
PDE8A, PDE8B, PDIA3, PDSS2, PHLPP1, PIAS1, PIK3CA, PKN2, PLA2G4A, PLAA, PLCB4, PLD3, PLD5, PLEKHH2, PNKP, POLG2, PPHLN1, PPIB, PPP1R9A, PPP3CA, PPP4R3A, PRKD3, PSD3, PTBP3, PTK2,
PTMA, PTP4A2, PTPRA, PTPRG, PTPRJ, PTPRM, R3HCC1L, RAB10, RAB2A, RAB3GAP1, RAB7A, RACK1, RAD51B, RAD51D, RALGAPB, RAP1B, RAPH1, RARS1, RBBP8, RBMS2, RBPMS, RC3H1, REEP3, RERE, RFWD3,
RFX3, RFX7, RGS17, RHPN2, RIC8B, RILPL1, RNF115, RNF13, RNF145, RNF19A, RNPS1, ROBO1, RPAP2, RPH3AL, RPL10A, RPL23, RPL4, RPL8, RPN1, RPSA, RPTOR, RRBP1, RRN3, RUNDC1, RUSC2,
SAMD12, SAMD4A, SBF2, SCD, SENP6, SERINC5, SERPINE1, SETBP1, SETD5, SF3B1, SGMS1, SH3RF2, SHANK2, SHCBP1, SKA2, SKIL, SLC12A2, SLC20A1, SLC22A3, SLC23A1, SLC35F3, SLC38A1, SLC4A7, SLC6A6, SMARCB1,
SOAT1, SPAG9, SPATA17, SPIDR, SPIRE1, SPTAN1, SQSTM1, SRBD1, SREBF2, ST6GAL2, STAG2, STAT3, STAT5B, STIM1, STT3B, STX5, SUCLG2, SUMF1, SVIL, SYNCRIP, SYNJ2, TACC2, TANK, TAOK3, TATDN1,
TAX1BP1, TBC1D4, TBL1X, TCEA1, TCERG1, TCF12, TCP11L1, TET3, TGFB2, TGFBI, TGFBR2, THOC1, THSD4, THSD7A, TJP1, TMEM123, TMEM41B, TMOD3, TNPO1, TNRC6A, TNRC6B, TNS3, TOM1L2, TOP2B, TOR1AIP2,
TP53I3, TPGS2, TPT1, TRA2A, TRAPPC8, TRIM37, TRIO, TRIP12, TSC2, TSEN2, TTC28, TTC3, TTC7A, TUBB6, TULP3, TXNDC11, UBAP1, UBE2E3, UBE2G1, UBE2O, UBR4, UPF3B, USP33, USP34, USP36,
VAC14, VMP1, VPS13C, VPS35L, VPS53, VPS8, WDPCP, WDR44, WRN, WSB1, WWOX, XIAP, XRN2, YWHAZ, ZBTB20, ZBTB7A, ZCCHC7, ZMYM2, ZMYM4, ZMYND11, ZNF518A, ZNF638, ZRANB3, ZSWIM5, ZYG11B
